BMP2
Homo sapiens, PTMsigDB

Category: sites that change under a treatment, curated by PhosphoSitePlus

Proteins with sites that go up (3):
- MAPK1 (mitogen-activated protein kinase 1): T185 up; Y187 up; PMID 16380505, 17289590
- MAPK3 (mitogen-activated protein kinase 3): T202 up; Y204 up; PMID 16380505, 17289590
- SMAD1 (SMAD family member 1): S206 up; PMID 17289590, 19914168
